Gene list: (-)-isoprenaline-3571
Species: Homo sapiens
Database: Harmonizome dataset CMAP Signatures of Differentially Expressed Genes for Small Molecules
Set type: small molecule perturbation
Association: gene-small molecule associations by differential expression of gene following small molecule perturbation
Measurement: gene expression by microarray

Increased expression (97):
S100A8, SSPN, PRAMEF11, FGF18, ELOVL5, REPS1, SVEP1, UPF3A, SSTR4, ELP6, ARID1A, SLC16A3, DOCK6, TRAIP, KCNS1, ACTN2, CCPG1, MUC4, KRT24, LPAR1, CRYGD, TUBA3C, SPDEF, CAMSAP1, COL3A1,
SLC26A6, TAS2R10, KRT31, FUT6, PKNOX2, GABRA2, CLEC3B, RIMS3, SUGP1, SKIC8, NBL1, THSD7A, PVRIG, DDX3X, CHST2, ELAVL3, ANKZF1, USP2, FZR1, TNS1, ZIC3, TENT5C, FGF2, PXN, NR4A1,
CALML3, RUNX1, ASCL1, ATP1A2, EFNA3, MYOF, STXBP5L, CHAT, LLGL1, ETV4, CTIF, NR5A2, CLCN6, PLXNC1, MTCL2, DTNB, ZFP64, MEF2D, SUPT6H, STAB2, ROBO3, ZNF444, APOM, PLEC, NFKBIB,
HMGA1, ZBTB7A, L3MBTL1, OVGP1, BAIAP3, BTG2, DDX11, ZNF419, HYAL1, CFHR2, C11orf16, CLDN1, MAPK11, HIPK2, SLC35E2A, SYNJ1, NF1, IRS4, ADGRG2, CBFA2T2, CHRNA10, PGR

Decreased expression (99):
ABCA12 ABI3BP ACYP2 AHR ANKRD36 APOD APOLD1 ARRB1 B3GALT4 C5AR2 CACNA1H CALCOCO1 CCDC186 CCDC68 CCDC9 CCZ1B CDK20 CHML CINP CISH CLCN5 CNGB3 CUEDC1 CUZD1 DGCR11
DNMT3A DUSP2 EIF2S3 EMSY ERCC4 ERN1 ETAA1 EXD3 FAAH GBP2 GINS4 GTF2I GUSBP3 H1-4 H2AC14 H4C6 HDAC4 HOXC8 HYI IFNAR1 INCENP ITGA3 KANSL1L KLC2 KLHL25
LINC00339 LYPLA2P1 MBTD1 MICAL1 MICOS10P1 MRNIP NBEAL2 NCALD NEK11 NLK OLFML2A PACS1 PCDHA9 RECQL4 RPGR SERPINE2 SLC12A5 SLC20A2 SLC3A1 SLC9A2 SPRYD7 SULT4A1 SYCP2 SYNC TAB1
TAOK1 TAP1 TET3 TMEM209 TRIM25 TRMT2B TTLL1 VGF WDR18 WDR19 WDR76 XPNPEP3 XRCC2 XYLT2 ZBTB44 ZNF250 ZNF254 ZNF286A ZNF324 ZNF350 ZNF611 ZNF652 ZNF747 ZNF91
